Organism: Mus musculus (genes given as human orthologs)
Source: Harmonizome dataset RummaGEO Gene Perturbation Signatures
Set type: gene perturbation
Association: gene-gene perturbation associations by differential expression of genes across RNA-seq samples from NCBI GEO
Measurement: gene expression by RNA-seq

Increased expression (872):
SMLR1 RORC ZNF276 HAAO SLTM METTL26 HACL1 BEND7 HSPA9 PNPO HAO1 MAP7 SEPHS2 IPO8 VTN PHYHD1 AZIN1 CELF1 NFYB EIF4B ASXL2 ATG5 XKR9 ATP11B ABHD18
GNMT RDX ENPEP SPPL2A FADS2 INHBC FGFR4 HAMP SLC39A9 TPK1 NAA60 APOC2 HSD17B6 DNMBP TMTC2 GPBP1L1 ZNF706 CNN3 SIAH2 DOCK5 HPN HES6 NIPSNAP1 FBXO34 FNIP1
TLK1 RMND1 FPGS SLC22A7 FAAH OAF ST3GAL4 PPIF MAOB CD302 CASP6 SLC25A23 ATXN7L3B CCDC171 NT5DC1 SDC2 TGFA G6PC2 LAMP2 MGST1 ENPP3 IKBKG TM9SF2 CFB PECR
MIP RAB8A SLC17A3 HACL2 DERA RCL1 PSMB4 STARD10 CEBPB HS6ST1 SRD5A1 CASP7 RETREG2 H1-0 FAABTP VCPIP1 DPY19L1 AMACR NUDT7 COASY PTPRK TMEM150A PROZ MPZL3 BRAP
TMEM97 OSBPL1A TM7SF2 PAFAH2 GCLM EPB41L4B DYRK3 PDK1 PPARA CLDN1 MYRF NR2F6 GRAMD1C MTUS1 H3-3B SLC6A13 RNF103 FARP2 ZPR1 DARS1 ARHGAP42 ZDHHC12 CANT1 LCN12 MRPS17
AKR7A2 NECTIN3 PHACTR4 A1CF LIG3 ABHD14B FMO4 SCLY SLC39A14 SP5 BHMT2 ALDH1L1 STARD4 CDK8 LGALS8 HSF2 ANGPTL3 TFF3 FBL PEX39 MTSS1 COPB1 SLC35D1 MVB12A SHROOM1
SMARCA2 ACAD11 HMGN5 CA5A SLC2A2 CA8 CCT8 AGXT2 TM6SF2 WEE1 CHUK QPRT LIFR TMEM38B CHD3 PRDX1 SLC20A2 TOR2A SEC61B LMBRD1 ABCB6 LRIT1 UTP3 MIA2 GALM
LACTB2 NRN1 IYD DPP4 PPP6R1 CPOX FHIP2A F8 EIF4EBP2 LRPPRC PRKAB1 HSPD1 RNASE4 DSG2 UBE3C GCAT TPRKB MBTD1 CLMN ETNK2 TTR DEPDC7 SLC30A7 CNPY2 PLA2G12B
ZFAND2B ASPSCR1 ABHD3 LARP1B PEMT ADH1C ZNF385B GJB1 C2orf69 TMT1B PHYH PAPSS2 TGDS GLTPD2 RGR BAAT MAFG HINT1 NR6A1 MASP2 NDFIP1 SLC17A1 AGMAT ZBTB43 ERG28
TMEM53 DHCR24 TOMM70 NECAB1 BPNT1 CREBL2 TRABD GOLGA7 CADPS2 CLDN14 TSPAN31 PRPSAP1 PYGL SUOX FASTKD1 SH3D19 MPZL2 SHMT1 PREB PGRMC1 USP40 DCAF11 THTPA STKLD1 ABCG5
YIF1A GCK NAXD IGSF5 SLC46A1 MIF PEX7 CELSR1 TMEM214 DCAF17 SORD APOC3 GUCD1 TXNRD1 ERP44 NOP9 ADTRP PTPRF GAREM1 TMPRSS6 TFR2 CREG1 GRSF1 TM9SF1 SFTPD
EXPH5 PCMTD1 PRKD3 SLC26A1 MRPL39 TESK2 CLDN12 MAN2A1 WDR5 LRIT2 METTL5 NADSYN1 SLC17A4 GLO1 GCLC CHCHD10 ATP11C PDCD6 FECH BPHL WNT9B KHK MOB1B FKBP4 FTCD
ZDHHC9 HOPX TYMP SLC29A1 RPL3 AASS MASP1 TMEM205 ALB RIOX1 NMRK1 TENT4B NAGS FGD6 MINDY3 PIPOX TAPT1 SHPK FURIN PROC DHRS13 UNG ELOVL6 SLC67A1 ZSWIM5
PIAS2 PLPBP ALDH2 MIA3 NLRP6 THRB LIN7A DUS1L GCHFR BST2 ATP13A1 CIDEB SEC23A SIRT7 B4GALNT1 SKP1 CFI BRI3BP SEPSECS EEFSEC CYP27A1 SCO1 DDC SSR4 ALDH7A1
TIMM9 DNAJC11 PRKAR2A POLG2 CCS DPYD EVA1A SLC23A2 SERPINC1 ANGPTL6 HINT2 VIPR1 DOK5 SCRN2 SELENOO PIGR TIMCC PPM1K NBR1 STK35 C19orf12 DESI1 PATJ MIEF1 SRP9
USP10 ERBB3 RASSF3 AADAC GCH1 GPR155 FKBP8 NHERF1 VAV2 GAS2 SEC16B SLC40A1 GC ZFYVE1 ATRN RNF5 SERPIND1 XPOT SLC17A2 POMP PXMP2 PFDN2 ADI1 TMEM86B GLUD1
TARS1 GIMD1 CROT LRP4 ADGRF1 OLFM3 ARL5B RHOBTB1 GPLD1 ZDHHC6 COQ10B ADRA1B MLYCD RIOK2 SLC66A2 GOLT1A BTD STRBP C1RL CLCN2 SLC16A12 CLCC1 CHAC2 KIAA1143 APEH
APOM LMBRD2 OTC FDX1 GNPNAT1 MIMS2 ACOX2 EPHA1 UMAD1 ACSL4 NSMF CHN2 SDR42E1 TMEM37 PSMD9 RBPMS2 EDRF1 KLHDC3 DENND11 ACSM1 TXNDC15 RUFY3 VWCE ZBTB44 KLKB1
RAD23B SLC25A13 AMT TKFC U2AF1 FOXA3 IMPA1 CSPP1 IGFBP2 TMEM106B ACBD5 ABCC2 SLC39A8 GCGR COLEC11 LZTS3 GLT1D1 SEC24A TXNL1 ELMO3 MTARC2 N4BP2 GCNT4 TTC17 C1orf174
FNDC4 MYO1B UMPS SHB HBS1L EPHX1 TOP1MT WWC1 REEP6 OR14J1 B3GNT2 HMGCL CSE1L HDGF STEAP2 PLEKHA8 KYNU RPL8 FMO5 CD207 SCP2 ARHGEF19 GALT SOWAHB SCNN1A
SQOR ACY3 PALS2 AFG3L2 AK4 CDC50B RNF128 DNAJC22 NAT9 ASGR2 SLC25A5 CMTM8 PRODH2 AQP9 PIR DGKQ CEP43 RCBTB1 EBP MIS12 GFRA1 HCRTR2 SPRYD4 PEX5 TEAD3
AMFR GGACT UPP2 ADGRA3 HSD17B11 OARD1 ADCY9 CLEC4F MSRA NAPRT CIPC SLC7A2 AFMID SACK1H ADH5 AFM SLC25A47 TMEM183A ACY1 SLC27A5 MIX23 SLC46A3 DHRS1 PCYT2 AK3
EBAG9 UROC1 CRIP2 FADS1 ABCB7 DIS3L2 UGP2 IGBP1 DHX36 ABCD3 SLC35A3 OIT3 EAF1 C2orf72 CMTM4 SHMT2 TACR1 MSRB1 KCNAB2 LRRC28 ASS1 BMP10 THEM4 ADK CKS2
HGFAC RPS27L ONECUT2 SLC10A5 CERS2 CLDN2 YIPF2 FBXO3 PLCXD2 RAB14 HRG TTC23 ACAA2 NR5A2 SLCO1B3 EDF1 MIMS1 TRH SLC33A1 SRP72 PHB2 RPL4 KRTCAP2 AMDHD1 HYKK
PIH1D1 ZNF444 NCAM2 HABP4 IL1RAP TTPA PARD3 STARD5 GRHPR GLYCTK NQO2 FBP1 NADK2 LMAN1 UGT3A1 LYPLA1 NCLN INPP5F KDELR1 SIRT3 RHOD CNOT6L SGPP1 AADAT EI24
TMEM147 PLEKHA6 MRPL15 TFF1 SDC4 KMO DDT LURAP1L CISD1 SCRN3 CIMIP3 LAP3 NR1I2 NNT DXO SEC63 GANAB ABCC6 PGCKA1 MBL2 SLC22A23 PM20D1 LIPC PANK1 ASPDH
TFAM GCKR SLC19A2 GLS2 CYP4V2 TTC39B HSD17B7 C8G SDC1 F11R AGT SERBP1 SELENOT ABHD17C KLC4 ASIC5 RD3 SLC16A2 ALG6 MINDY1 ABCG8 ST6GALNAC6 SLC25A39 WRNIP1 TMEM82
TIMMDC1 SLC25A21 TXNDC5 SLC16A10 EIF3M MUC16 FBXL17 CLU IRF2 PPP4R3A GPX1 HOGA1 SURF4 ALDH8A1 AUP1 MGAM DNAJB12 RPL36AL NIT1 POU2AF2 ALS2 IQGAP2 KCNK5 NECTIN2 NR1H4
FAH CDH2 TLE5 FOXJ1 TMBIM6 APOA2 RXRA C1orf74 FAM91A1 SEC24C EPN1 SCYL3 SUDS3 HOMER2 MYO5B DCXR SARDH TMEM102 APOH EVI5 ZKSCAN7 TTC39C DTNB URAD MAP2K2
TIMM17B RPL7A ARHGEF26 LPIN2 LRRC3 COLEC10 SERINC5 MAN1A1 NHLRC2 TTC36 APOE ABAT ATAD1 C20orf204 PCBD1 SUCLG2 NIT2 DCLRE1A TMEM63B PGPEP1 SRR MAZ RBP4 ALDH16A1 SLC30A8
HACD3 GCDH APOC1 MAPK1IP1L LCAT CSNK2A1 HECA ZCCHC14 RP9 SERP1 GABPA KDELR2 PERP RABGAP1L CRYZ SEC62 AARS1 AIFM1 ITIH2 GATA4 QDPR INPP5B GABARAPL1 SKIC8 HOOK2
APOC4 RMND5A HPD ERAP1 C11orf52 FEV RAB43 ZNF707 SLC2A9 RIDA KIF21A VKORC1 F10 CREB3L3 MAP3K13 ILDR2 GOT2 P4HB TTC38 GPAT4 KLF12 RAB3IP PRSS50 IGSF11 PDCL
NLRP12 IGFBP4 ANKRD28 TJP3 FBXO8 DHFR UPB1 C17orf78 DQX1 FADS6 PXMP4 CEPT1 DERL2 BLVRB NDST1 ILF2 MTFR1 BMP2 NXPE2 SUSD4 DCUN1D1 ATP7B TMEM243 NECTIN1 CIAO2A
MARCHF6 GEMIN2 GNE HSD17B13 C2CD2L UROD CDK18 EIF3G CHDH YAE1 L2HGDH MTTP RORA TOM1L1 ZRANB1 SCAMP1 MPV17L KYAT3 HGD CFH ULK1 COA7 SLC25A15 STBD1 XYLB
ARFGEF1 VMO1 FOXF1 ILRUN HABP2 WIPI2 SLC31A1 AHCY PROX1 CYB5A MTHFD1 DENND5B ACSM5 VPS37A C2CD2 HAND2 HECTD1 LACTB SEC14L2 OTULIN DMAC2 RMDN2

Decreased expression (784):
ABCC1, ABCC5, ABCG1, ABCG4, ACAP3, ACE, ACKR3, ACOT9, ACTA2, ACTL10, ACTR1A, ACYP2, ADAM15, ADAMTS2, ADAMTS9, ADAMTSL4, ADAMTSL5, ADD3, ADGRE5, ADIPOQ, ADM, ADPRH, ADRA1D, AEBP1, AFAP1,
AGPAT1, AIDA, AKAP19, AKAP7, AKR1B1, AKT3, AKTIP, AMOTL1, AMPD3, ANK2, ANKDD1A, ANKEF1, ANKRD44, ANKS6, ANO10, ANO6, ANP32E, ANTXR1, ANXA3, AP3M2, APCDD1, APH1B, APMAP, APOL6, ARHGAP1,
ARHGAP15, ARHGAP23, ARHGEF10, ARHGEF17, ARHGEF2, ARHGEF25, ARHGEF40, ARHGEF6, ARL6IP5, ARMCX2, ARMCX5, ART3, ASAP1, ASCL1, ASPH, ASPHD2, ATN1, ATP2B4, ATP6V0E2, ATP8B2, AURKAIP1, AXL, B3GALNT1, B3GLCT, B3GNT9,
BAHCC1, BCL2, BFSP1, BICDL1, BLCAP, BRMS1L, BTBD17, BTBD3, C1orf216, C1QTNF12, C1QTNF2, CA5B, CACHD1, CACNA1C, CACNG5, CACNG7, CALM3, CALML3, CAMK1, CAMK2D, CASTOR1, CASTOR2, CAV1, CAV2, CAVIN2,
CBR3, CBX6, CCDC102A, CCDC112, CCDC42, CCDC50, CCDC80, CCDC82, CCDC88A, CCND2, CD151, CD34, CD63, CDC23, CDC42BPA, CDC42EP2, CDCA7L, CDHR3, CDK11B, CDK16, CDKL3, CDKN2D, CDNF, CDON, CDR2,
CDS1, CELF2, CELSR2, CEP104, CEP192, CEP295, CEP41, CERS5, CFAP221, CFAP410, CHCHD6, CHPF, CHST12, CHST14, CHST15, CIB2, CLCA2, CLDN19, CLDN5, CLEC3B, CLMP, CMA1, CMKLR1, CNIH4, CNN2,
CNNM2, CNPY4, COL4A1, COL4A2, COPG2, CORO1A, CORO2A, CORO2B, CPA5, CPE, CPNE1, CPNE2, CRACR2B, CREB5, CRIP1, CRISPLD2, CRTAC1, CRTAP, CRYAB, CSGALNACT1, CSNK1E, CSRP1, CTBP1, CTBP2, CTDSP2,
CTDSPL, CUL7, CUL9, CYRIA, CYTL1, DAB2IP, DAGLA, DAXX, DBN1, DCN, DCST1, DCST2, DCTN3, DDAH2, DDR2, DDX39B, DGAT1, DIP2A, DIPK2B, DLC1, DNAAF4, DNAL1, DNMT3L, DOCK10, DOCK11,
DOLK, DPEP1, DROSHA, DSEL, DSN1, DTX2, DUOXA1, DYNC1LI2, DYNLL1, EBF1, EFNA4, EHBP1L1, EHD1, EHD2, EID2, EIF4E3, ELMO2, EMX2, EN1, ENKUR, ENTPD2, EPB41L1, EPB41L2, EPDR1, EPN2,
ERLN, ESYT1, EVC, EVI5L, EXOC6B, EXTL3, EYA2, EZR, FABP4, FAM117A, FAM120C, FAM13C, FAM204A, FAR1, FBXL3, FBXO10, FCRL2, FGF10, FGF2, FHL5, FJX1, FKBP7, FLI1, FMNL3, FNDC1,
FRMD6, FRMD7, FRMPD1, FRYL, FSCN1, FSD2, FUBP1, FUNDC2, FUT8, FZD1, FZD4, G6PC3, GALNT2, GDF7, GDPD5, GFOD1, GFPT2, GGT5, GIPR, GIT1, GIT2, GLB1L, GLIPR2, GLS, GLT8D1,
GNAI2, GNAT3, GNB5, GNG2, GNPDA2, GNPTAB, GOLT1B, GPAT3, GPATCH2L, GPC2, GPR137B, GPR152, GPRASP1, GPSM3, GPX3, GRINA, GRK3, GRK5, GSC, GYG1, H3C13, HCN4, HDAC7, HDAC9, HEG1,
HEPH, HERC3, HESX1, HIP1, HK1, HMGN3, HNRNPA1, HOXA10, HOXA6, HOXA7, HOXB9, HOXC10, HOXC11, HRH1, HSDL1, HSPA12A, HSPB1, HSPG2, HTR1B, HTRA1, HTRA3, IER5, IFFO1, IFNGR1, IFT172,
IFT43, IFT57, IGFBP5, IKBIP, IL13, IL17D, IL1R2, IMPACT, IMPDH1, INHBB, INKA1, INPP5A, INPP5K, IQSEC1, ISLR2, ITGA6, ITGA7, ITGB4, ITPKB, JAG1, JAZF1, JCAD, JDP2, KAT6B, KATNAL2,
KATNB1, KCNA5, KCNH4, KCNJ14, KCNJ15, KCNK3, KCTD10, KCTD17, KDELR3, KIF13A, KIF3A, KIFAP3, KIFBP, KIRREL1, KITLG, KLC1, KLF14, KLF6, KLHL8, KRTDAP, L3MBTL3, LAMB1, LAMC1, LATS2, LBH,
LCTL, LEKR1, LFNG, LGALS3BP, LHFPL2, LHX8, LIMCH1, LIPE, LIX1L, LLGL1, LMO1, LMO2, LMX1A, LOXL1, LPAR1, LPCAT1, LPL, LRCH2, LRRC17, LRRC23, LRRC27, LRRC39, LRRC3B, LRRC49, LRRK2,
LRRN4CL, LSM3, LSP1, LTBP3, LTC4S, LUM, LVRN, LZTS1, MAB21L1, MAF, MALL, MAMLD1, MAP4, MAP4K1, MAP4K4, MAP9, MAPK3, MARCKS, MARK4, MAST4, MATN2, MBNL1, MBP, MC2R, MEDAG,
MEGF10, MEOX1, MEOX2, MEST, MFNG, MGAT4B, MGP, MGST2, MICAL1, MICAL3, MKRN1, MMD, MOB3A, MPDZ, MPP2, MPRIP, MRPS6, MSANTD3, MSN, MSRB3, MTA3, MTCL2, MTSS2, MVB12B, MXD4,
MXRA8, MYH15, MYL6, MYO1C, MYRIP, NAAA, NAALAD2, NAPEPLD, NATD1, NBDY, NCOA7, NDN, NDRG1, NEDD4, NEDD9, NID1, NID2, NIN, NNAT, NOG, NOL3, NOTCH1, NOVA1, NPC2, NPDC1,
NPTN, NRIP1, NSG1, NT5C3B, NTNG2, NTRK2, NUAK1, NUMBL, NUP93, NXF3, NYNRIN, OCRL, OGN, OLFM1, OLFML2A, ORC2, ORMDL3, OSMR, OSR2, OXCT1, OXSR1, PACS1, PALM, PALM2AKAP2, PARD6G,
PBXIP1, PCDH19, PCDH7, PCDHB15, PCDHGC3, PDE1A, PDE4A, PDE7A, PDGFC, PDGFRA, PDGFRB, PDP1, PDRG1, PEDS1, PFKFB3, PGBDF, PHACTR2, PHGDH, PHLDB1, PIEZO1, PITPNM1, PJA2, PKM, PKN1, PLAAT3,
PLAAT5, PLCB4, PLEKHA1, PLEKHA2, PLEKHM3, PLIN1, PLIN4, PLPPR3, PLSCR3, PLXNA1, PMEPA1, PMFBP1, PMP22, PNPLA2, POSTN, PPIC, PPIP5K1, PPM1H, PPP1R18, PPP1R9B, PPP2R1A, PPP2R1B, PPP3CB, PRELP, PRIMA1,
PRKACA, PRKCE, PRKCH, PRKD1, PRKX, PRMT2, PRPS1, PRR12, PRR32, PRR5L, PRRG3, PRRX2, PTCHD4, PTGIR, PTPA, PTPN14, PTPN4, PTPRE, PTPRM, PTPRS, PWWP3A, PXDN, RAB34, RAB3D, RABAC1,
RAI2, RALB, RALGAPA1, RALGDS, RAP1GAP2, RASA2, RASA3, RASGRF2, RASSF1, RASSF2, RAVER2, RB1, RBMS2, RCN2, RCN3, REEP5, RFLNB, RFTN1, RGCC, RGL2, RGMA, RGMB, RGS19, RGS7BP, RHBDF1,
RHOC, RHOJ, RHOQ, RIC3, RNF144A, RNF150, RNF41, RPS6KA3, RRAS, RRM2B, RTL6, RTN4, RTN4RL1, RYR2, S100A11, SAV1, SBK2, SCCPDH, SCN7A, SCOC, SEC14L1, SEC24B, SEC61A2, SELENOM, SELENON,
SELENOW, SEMA5A, SEMA6B, SEPTIN8, SERPINE2, SERPINH1, SETBP1, SETD7, SFXN4, SGCB, SH3GLB1, SH3GLB2, SH3KBP1, SH3TC1, SH3TC2, SIK2, SLC12A4, SLC18B1, SLC1A3, SLC22A2, SLC22A3, SLC25A36, SLC2A10, SLC39A10, SLC39A13,
SLC4A3, SLC66A3, SLC75A1, SLC7A10, SLC7A6, SLC8A1, SLIT2, SNAPC3, SNN, SNTB2, SNX11, SNX17, SOD3, SORT1, SP2, SPAAR, SPACA1, SPACA6, SPAG9, SPARCL1, SPATS2L, SPIRE1, SRGAP1, SSBP2, SSBP4,
SSPN, ST3GAL2, ST8SIA4, STEAP3, STK39, STN1, STX12, STX6, SULF2, SYDE1, SYNE1, SYNPO2, TBC1D19, TBC1D4, TBC1D9, TCAF1, TCF12, TCF7L2, TCHP, TCTA, TCTN1, TECPR1, TENT5A, TEP1, TGFB1I1,
TGFB3, TGFBR3, THBS3, THRA, THY1, TIPIN, TMCC3, TMED3, TMEM109, TMEM120B, TMEM123, TMEM132A, TMEM156, TMEM158, TMEM165, TMEM182, TMEM43, TMEM45B, TMEM50B, TMEM65, TMOD3, TMPPE, TMSB4X, TNFAIP6, TNFAIP8,
TNS1, TNXB, TOPAZ1, TRARG1, TRIL, TRIM29, TRIM35, TRIOBP, TSC22D4, TSPAN11, TSPAN15, TSPAN3, TSPO, TTC28, TTC7B, TULP3, TWF2, TWIST2, UBA2, UBAP2, UBD, UBE2O, UBTD2, UGGT2, USP53,
UST, UTRN, VAMP3, VAT1L, VCL, VIRMA, VPS39, VWA1, WASF2, WDPCP, WDR47, WDSUB1, WIPI1, WLS, WNT10B, WNT5A, WTIP, WWC2, YBX2, YWHAG, ZBTB4, ZBTB47, ZDHHC1, ZDHHC17, ZDHHC8,
ZNF287, ZNF385A, ZNF423, ZNF449, ZNF483, ZNF532, ZNF608, ZNF703, ZNF711

Gene set: GSE216538_7_v_4_mrs2_mouse
wt wd f inguinal white adipose iwat (lymph nodes removed) western diet vs ko cd l whole liver mrs2 chow diet (RummaGEO, )
Study: GSE216538
Link: https://rummageo.com/term-search?q=GSE216538
